Organism: Homo sapiens
Source: Harmonizome dataset LINCS L1000 CMAP CRISPR Knockout Consensus Signatures
Set type: gene perturbation
Association: gene-gene associations by differential expression of gene A following perturbation of gene B
Measurement: gene expression by L1000 assay

Increased expression (250):
XIC, LGALS3BP, SEMA3C, IKBKE, IFRD2, LPAR6, EIF5A, C3, PEG3, LY6E, POLG2, DTX4, RIPK4, PTK2, CEACAM5, RGS5, PUF60, TNFRSF10B, LGALS13, COL4A5, FN1, NPIPB3, A2M, DLK1, COL16A1,
PLXNB2, GAPDH, SPRR3, ABCC5, TGFB1, PBX3, NID2, FGFR1, TGFBI, OLFML2A, TNFSF10, MTUS1, TM9SF3, LAT2, COL4A6, SCRIB, ZNF512B, HOXB2, TMEM255A, PFKFB3, TLE4, ADM, SPARC, PDZRN3, GNAS,
DUOX2, NCAM1, HMOX1, RTN1, IER5, LARP1, EXOC7, TRIM22, SCD5, PKD1P1, ATP10B, RHOBTB3, ACTG2, DENND5A, GOLGA8H, HSF1, OXTR, MUC4, KRT13, KRT17, AKR1C2, SPATA20, TARP, NPEPL1, FNBP4,
INPPL1, SLC7A5, DDX42, PLXND1, UPK1B, CX3CR1, NVL, MYH11, HSP90AB1, PIEZO1, HEY1, PDZK1IP1, TMEM63A, WWC1, EIF4H, L1CAM, NID1, AHNAK2, JMJD6, TNPO2, IGLL1, ITIH5, NPIPA1, SLC52A2, FILIP1L,
MAP7D1, TRIP6, DDR2, HSPA8, PHLDA3, PDGFRL, GABARAPL1, COL15A1, SCAMP4, OPHN1, NKX3-1, COL9A3, FBXW12, NEAT1, ENTPD3, PABPC4, OASL, PEG10, MICALL1, IGFBP3, ST3GAL5, CASP10, MX2, MSANTD2, LAMA4,
NFAT5, AP1G2, PSMC5, CDH6, MATN2, EYA1, PIP, PTN, DEGS1, FARP1, GABRE, CLTB, PNN, SLC34A2, CD36, PRKAR1A, NIBAN1, MMP7, CUEDC1, FAM13B, AP3D1, ITGA7, CEACAM7, EFNA5, INAVA,
ESYT1, TSPOAP1, PLPP2, MAGED1, BOP1, CST1, CD70, LYPD1, ADCY1, EPHB3, ACP2, HSPA6, PI4KA, HUWE1, MYOF, TGFA, ZC3H12A, SOBP, PLS3, DVL3, PITX1, AGRN, HNRNPH1, GAB2, MEG3,
GAREM1, CDK18, DSP, UBB, ZDHHC8BP, MAF, WNT5A, RSAD2, RAB6B, SYNM, PSCA, PLXNA2, RSRC2, SIRT3, CD74, CPSF1, WLS, MTA1, SLC25A37, DMD, MET, ABCC10, TNS3, DYNC1LI2, PLAGL1,
MITF, AKR1B10, S100A2, DOCK10, GPX2, WFS1, RHBDF1, FAXDC2, EPHX1, GREM1, PILRB, MED15, AKR1C1, FLRT2, TNIP1, EPN2, CHST2, ACTA2, ZNF652, KYNU, CYC1, LRP1, MLPH, NAP1L4, HARS1,
MUC5B, STX4, ZNF264, LMNB2, FXR2, IFIT3, MVP, CLIP3, HSPA1A, HLA-B, GOLGA8A, USP22, PSMD11, SMC1A, TRRAP, WDR6, GPI, HDLBP, PARVA, EIF2S3, DHX30, RUNX3, HERC6, WT1, CCNG1

Decreased expression (248):
MRPS16, CHI3L1, RPS4Y1, TMSB15A, RHOB, S100P, CD52, VCAM1, COG2, CSRP3, USP7, GPM6B, GLOD4, EIF1AY, CPVL, MYB, UGCG, ARG1, MT1E, DACH1, ZNF22, ANXA3, RASGRP1, TPD52, TPSAB1,
CHEK2, CDC42, CIAO3, CRIP1, PHYH, DPYSL2, RNASE1, ARHGEF12, FBXO11, GATM, DNMT3A, PDZK1, SERPING1, F2R, CPM, F2RL1, CALB1, TOX, SLC1A1, PI3, FOXG1, SPINT2, KDM5D, FAR2, BCL2A1,
DDX3Y, DIO1, RLIG1, RAB11A, PRPF4, DESI1, THAP12, SLC3A1, ADIRF, MAOB, TGFBR2, PITX3, DNAJC9, MT1F, CA12, TYRP1, MT1G, ASS1, MS4A4A, MS4A3, STC2, GLCE, PLEKHF2, FCGR3B, ANKRD49,
CDO1, MMRN1, RAPGEF5, PDE2A, FKBP1B, COL4A3, FCGRT, LSM4, HMGN5, CXCL5, DYNLT3, LTF, MAD2L1, RARRES2, ARHGAP29, DDIT3, CKS2, HTATIP2, ALOX5, HMGN4, PTER, IGFBP4, IDE, YEATS4, AKAP7,
LY75, VAMP8, CRIPT, MMP1, CEP76, CEACAM8, BAD, PRKCQ, PAQR3, CLU, FST, GPX3, ACTL6A, LMO2, EZR, PLTP, HOPX, MT1M, S100A8, CD69, G0S2, CAMK2N1, SHLD2, SAXO6, MRS2,
CXCL6, NAP1L3, NRCAM, PCSK1, PBK, TOPORS, SPC25, CYBA, SCGB2A2, IMPA2, TACSTD2, BCAT1, DKK2, KLF11, FAM107A, PENK, RAD51AP1, HAL, CPA3, ODC1, MIS12, MT1H, RBBP8, CCL18, OIP5,
COQ8A, HACD3, ENO2, SKIC8, ARL4A, PIN1, DCXR, C1orf174, CST3, SRGN, ZNF423, LYVE1, RHOF, INSM1, GCA, B3GNT2, FABP7, ACTA1, MYL12B, TRMT61B, FERMT1, TIPIN, TMEM50B, GNAO1, DLGAP5,
BTF3P11, CLEC3B, DNAJB9, MGAT4A, MREG, TMEM176B, SLC38A1, DEFA4, SLC25A15, KRT19, UGT2B17, LRIF1, LCK, KLHL7, SAV1, GOLT1B, FBXO5, SERF2, GULP1, CRYL1, SDHAF3, PPA2, CTNNA2, AOC1, CSF2RB,
ALDOB, ATG5, SERP1, GAP43, MT1HL1, IQGAP2, PSAT1, MOCS2, ERG, PPP3CB, TEK, DBF4, MRPL35, MT1X, RNASEH2B, ZNF518A, THAP1, CD9, CPB1, TCIM, CENPX, AIMP1, TMA16, CCNA2, COMMD8,
PRDX2, MMD, DCK, PYROXD1, ENPP4, NFYB, PAX5, CEBPG, AKR1C3, PCK1, RPRD1A, CDK14, FABP1, TSPAN13, COX16, IL33, NPL, NDUFB7, S100A14, PTBP3, TMEM126B, CHMP6, UGT2B4

Gene list: XCR1
chemokine (C motif) receptor 1. The protein encoded by this gene is a chemokine receptor belonging to the G protein-coupled receptor superfamily. The family members are characterized by the presence of 7 transmembrane domains and numerous conserved amino acids. This receptor is most closely related to RBS11 and the MIP1-alpha/RANTES receptor. It transduces a signal by increasing the intracellular calcium ions level. The viral macrophage inflammatory protein-II is an antagonist of this receptor and blocks signaling. Two alternatively spliced transcript variants encoding the same protein have been found for this gene. [provided by RefSeq, Jul 2008] (NCBI Entrez Gene Database, 2829)
Link: https://ncbi.nlm.nih.gov/gene/2829
